Organism: Homo sapiens
Source: Enrichr library LINCS L1000 Chem Pert
Set type: genes differentially expressed after treatment with a drug or compound
Resource: https://clue.io/

Up-regulated or higher (142):
- AASS (aminoadipate-semialdehyde synthase)
- ABCA1 (ATP binding cassette subfamily A member 1)
- ACKR4 (atypical chemokine receptor 4)
- ACSBG1 (acyl-CoA synthetase bubblegum family member 1)
- ADCYAP1 (adenylate cyclase activating polypeptide 1)
- ADD3 (adducin 3)
- ADH5 (alcohol dehydrogenase 5 (class III), chi polypeptide)
- ADRA1A (adrenoceptor alpha 1A)
- ADRA2A (adrenoceptor alpha 2A)
- ADRA2B (adrenoceptor alpha 2B)
- ALMS1 (ALMS1 centrosome and basal body associated protein)
- ALPG (alkaline phosphatase, germ cell)
- AMDHD2 (amidohydrolase domain containing 2)
- APMAP (adipocyte plasma membrane associated protein)
- AQP1 (aquaporin 1 (Colton blood group))
- ARHGAP26 (Rho GTPase activating protein 26)
- ARHGAP33 (Rho GTPase activating protein 33)
- ARHGAP35 (Rho GTPase activating protein 35)
- ARID1A (AT-rich interaction domain 1A)
- ASXL2 (ASXL transcriptional regulator 2)
- ATP11A (ATPase phospholipid transporting 11A)
- ATP2B1 (ATPase plasma membrane Ca2+ transporting 1)
- ATP2B3 (ATPase plasma membrane Ca2+ transporting 3)
- AURKA (aurora kinase A)
- AZGP1P1 (AZGP1 pseudogene 1)
- BBS4 (Bardet-Biedl syndrome 4)
- BCLAF1 (BCL2 associated transcription factor 1)
- BLTP1 (bridge-like lipid transfer protein family member 1)
- C11orf71 (chromosome 11 open reading frame 71)
- C5 (complement C5)
- CACNG4 (calcium voltage-gated channel auxiliary subunit gamma 4)
- CACNG5 (calcium voltage-gated channel auxiliary subunit gamma 5)
- CALU (calumenin)
- CAPN10 (calpain 10)
- CAPZA2 (capping actin protein of muscle Z-line subunit alpha 2)
- CARMIL1 (capping protein regulator and myosin 1 linker 1)
- CAT (catalase)
- CCDC59 (coiled-coil domain containing 59)
- CCDC91 (coiled-coil domain containing 91)
- CCHCR1 (coiled-coil alpha-helical rod protein 1)
- CCR9 (C-C motif chemokine receptor 9)
- CD40 (CD40 molecule)
- CD44 (CD44 molecule (IN blood group))
- CDC14B (cell division cycle 14B)
- CDC40 (cell division cycle 40)
- CEP104 (centrosomal protein 104)
- CEP72 (centrosomal protein 72)
- CETN1 (centrin 1)
- CHD8 (chromodomain helicase DNA binding protein 8)
- CLCNKB (chloride voltage-gated channel Kb)
- CNOT3 (CCR4-NOT transcription complex subunit 3)
- CNOT8 (CCR4-NOT transcription complex subunit 8)
- COLQ (collagen like tail subunit of asymmetric acetylcholinesterase)
- COPZ2 (coat protein complex I subunit zeta 2)
- COX7B (cytochrome c oxidase subunit 7B)
- DCAF11 (DDB1 and CUL4 associated factor 11)
- DKK3 (dickkopf Wnt signaling pathway inhibitor 3)
- DNAI2 (dynein axonemal intermediate chain 2)
- DNASE1L1 (deoxyribonuclease 1 like 1)
- DPM2 (dolichyl-phosphate mannosyltransferase subunit 2, regulatory)
- DTX2 (deltex E3 ubiquitin ligase 2)
- EN1 (engrailed homeobox 1)
- ENPP1 (ectonucleotide pyrophosphatase/phosphodiesterase 1)
- ESR1 (estrogen receptor 1)
- FAIM (Fas apoptotic inhibitory molecule)
- FAM149B1 (family with sequence similarity 149 member B1)
- FBXL12 (F-box and leucine rich repeat protein 12)
- FERMT2 (FERM domain containing kindlin 2)
- FZD2 (frizzled class receptor 2)
- GGA2 (golgi associated, gamma adaptin ear containing, ARF binding protein 2)
- GHR (growth hormone receptor)
- GM2A (ganglioside GM2 activator)
- GNS (glucosamine (N-acetyl)-6-sulfatase)
- HACL2 (2-hydroxyacyl-CoA lyase 2)
- HEBP1 (heme binding protein 1)
- HEY1 (hes related family bHLH transcription factor with YRPW motif 1)
- HIC2 (HIC ZBTB transcriptional repressor 2)
- HLA-DRA (major histocompatibility complex, class II, DR alpha)
- HLF (HLF transcription factor, PAR bZIP family member)
- HLTF (helicase like transcription factor)
- HNF4G (hepatocyte nuclear factor 4 gamma)
- HNRNPA3 (heterogeneous nuclear ribonucleoprotein A3)
- ICA1 (islet cell autoantigen 1)
- IER3IP1 (immediate early response 3 interacting protein 1)
- IFNW1 (interferon omega 1)
- IL16 (interleukin 16)
- IL1R1 (interleukin 1 receptor type 1)
- IL22RA1 (interleukin 22 receptor subunit alpha 1)
- IL27RA (interleukin 27 receptor subunit alpha)
- ITGA8 (integrin subunit alpha 8)
- ITGB1BP2 (integrin subunit beta 1 binding protein 2)
- ITPR1 (inositol 1,4,5-trisphosphate receptor type 1)
- KIAA0087 (KIAA0087 lncRNA)
- KIF5C (kinesin family member 5C)
- LAMP2 (lysosome associated membrane protein 2)
- LAP3 (leucine aminopeptidase 3)
- LGALS8 (galectin 8)
- LILRA6 (leukocyte immunoglobulin like receptor A6)
- LMO4 (LIM domain only 4)
- LRP3 (LDL receptor related protein 3)
- LSM14A (LSM14A mRNA processing body assembly factor)
- MAP7D1 (MAP7 domain containing 1)
- MARF1 (meiosis regulator and mRNA stability factor 1)
- MPP3 (MAGUK p55 scaffold protein 3)
- NABP1 (nucleic acid binding protein 1)
- NEU2 (neuraminidase 2)
- NOTCH1 (notch receptor 1)
- NOX4 (NADPH oxidase 4)
- NPBWR2 (neuropeptides B and W receptor 2)
- NPM1 (nucleophosmin 1)
- NSUN6 (NOP2/Sun RNA methyltransferase 6)
- PAX4 (paired box 4)
- PLCE1 (phospholipase C epsilon 1)
- PLEKHH3 (pleckstrin homology, MyTH4 and FERM domain containing H3)
- PLGRKT (plasminogen receptor with a C-terminal lysine)
- PRCP (prolylcarboxypeptidase)
- PTK2B (protein tyrosine kinase 2 beta)
- PTPN2 (protein tyrosine phosphatase non-receptor type 2)
- RBMX (RNA binding motif protein X-linked)
- SMC3 (structural maintenance of chromosomes 3)
- SMYD3 (SET and MYND domain containing 3)
- SPP1 (secreted phosphoprotein 1)
- SUB1 (SUB1 regulator of transcription)
- SYT11 (synaptotagmin 11)
- TATDN2 (TatD DNase domain containing 2)
- TCERG1 (transcription elongation regulator 1)
- TCF12 (transcription factor 12)
- TCP10L3 (t-complex 10 like 3 (pseudogene))
- TM4SF1 (transmembrane 4 L six family member 1)
- TM9SF1 (transmembrane 9 superfamily member 1)
- TMEM230 (transmembrane protein 230)
- UBQLN2 (ubiquilin 2)
- UCP3 (uncoupling protein 3)
- UTP14A (UTP14A small subunit processome component)
- ZNF148 (zinc finger protein 148)
- ZNF407 (zinc finger protein 407)
- ZSCAN5A (zinc finger and SCAN domain containing 5A)
- ZSWIM1 (zinc finger SWIM-type containing 1)
- ZWILCH (zwilch kinetochore protein)
- ZWINT (ZW10 interacting kinetochore protein)
- ZXDB (zinc finger X-linked duplicated B)
- ZXDC (ZXD family zinc finger C)

Down-regulated or lower (48):
ABCC6, ADAM23, AFM, ANKRD2, AP3S2, ATF6, ATN1, ATRX, BTBD7, C2, CCND3, CREB3L1, CS, CXCR4, CYLD, DAXX, DCAF16, DHRS9, DIAPH1, DLGAP1, DNAJC7, DYRK2, EEF1D, EFNB2, EGFR,
FERMT2, FXYD5, GABBR1, GABRR2, KPLCE, MAPKAPK2, NGRN, POLR1HASP, RUVBL1, SCP2, TAPBPL, TIPRL, TRIB1, ZNF821, ZNF839, ZNF84, ZNF862, ZNF93, ZSCAN12, ZSCAN16, ZYX, ZZEF1, ZZZ3

Gene set: CPC006 HCT116 6H-ym-155-0.31
